Set: 7d CPX
Species: Rattus norvegicus
Database: Enrichr library TG GATES 2020
Set type: genes differentially expressed in rat or human cells and tissues after a compound
Resource: https://toxico.nibiohn.go.jp/english/

Genes (35):
- Atg10 (autophagy related 10)
- Akr7a3 (aldo-keto reductase family 7 member A3)
- Sdf2l1 (stromal cell-derived factor 2-like 1)
- Pabpn1 (poly(A) binding protein, nuclear 1)
- Rbm39 (RNA binding motif protein 39)
- Crebl2 (cAMP responsive element binding protein-like 2)
- Aldh1b1 (aldehyde dehydrogenase 1 family, member B1)
- Tomt (transmembrane O-methyltransferase)
- Wfdc2 (WAP four-disulfide core domain 2)
- Traf6 (TNF receptor associated factor 6)
- Tpcn2 (two pore segment channel 2)
- Akr1c12 (aldo-keto reductase family 1, member C12)
- Mlc1 (modulator of VRAC current 1)
- Duoxa1 (dual oxidase maturation factor 1)
- Pnpla3 (patatin like domain 3, 1-acylglycerol-3-phosphate O-acyltransferase)
- Tprn (taperin)
- Plaat1 (phospholipase A and acyltransferase 1)
- LOC100912093
- Rnls (renalase, FAD-dependent amine oxidase)
- Prodh2 (proline dehydrogenase 2)
- Dcn (decorin)
- Acsf2 (acyl-CoA synthetase family member 2)
- Ccnl2 (cyclin L2)
- Zfp236 (zinc finger protein 236)
- Topbp1 (DNA topoisomerase II binding protein 1)
- Slpi (secretory leukocyte peptidase inhibitor)
- St8sia1 (ST8 alpha-N-acetyl-neuraminide alpha-2,8-sialyltransferase 1)
- Me1 (malic enzyme 1)
- Rbm38 (RNA binding motif protein 38)
- Il6r (interleukin 6 receptor)
- Sgk1 (serum/glucocorticoid regulated kinase 1)
- Crppa (CDP-L-ribitol pyrophosphorylase A)
- Tmcc2 (transmembrane and coiled-coil domain family 2)
- ALDR5
- Tle1 (TLE family member 1, transcriptional corepressor)
